AD-89-LX67_1uM
Homo sapiens, Harmonizome dataset NIBR DRUG-seq U2OS MoA Box Gene Expression Profiles

Dose=1uM, (5R,8S)-7-[(2S)-2-[[(2S)-2-cyclohexyl-2-[[(3R)-1-ethylpiperidine-3-carbonyl]amino]acetyl]amino]-3,3-dimethylbutanoyl]-N-[(3S)-1-(cyclopropylamino)-1,2-dioxohexan-3-yl]-10,10-dimethyl-7-azadispiro[3.0.45.14]decane-8-carboxamide (Novartis, 25257124)

Link: https://pubchem.ncbi.nlm.nih.gov/compound/25257124
Set type: drug perturbation
Association: gene-drug perturbation associations by differential expression of gene following drug perturbation
Measurement: gene expression by RNA-seq

Increased expression (4):
MTHFD1, DDX5, CCNE1, PYCR1

Decreased expression (6):
- CLPTM1L (CLPTM1 like)
- KCTD20 (potassium channel tetramerization domain containing 20)
- HMGN4 (high mobility group nucleosomal binding domain 4)
- SHMT1 (serine hydroxymethyltransferase 1)
- TPT1 (tumor protein, translationally-controlled 1)
- CCNC (cyclin C)
